4EGI-1_HEC-1-A
Homo sapiens, Harmonizome dataset Tahoe Therapeutics Tahoe 100M Perturbation Atlas

4EGI-1 perturbation in HEC-1-A cell line (Tahoe Therapeutics)

Set type: drug perturbation
Association: gene-drug perturbation associations by differential expression of gene following drug perturbation
Measurement: gene expression by RNA-seq

Increased expression (100):
EEF2, ASPH, LAMC2, ACTG1, ZBTB20, PSD3, IMMP2L, PATJ, HMGA2, RAD51B, SVIL, HIVEP2, ATXN1, PLEC, AGAP1, AEBP2, ABTB2, BBS9, LAMB3, SPTAN1, CTNNA1, EXT1, AHNAK2, HSPA8, APP,
EGFR, SMAD3, CD44, ZSWIM6, NCEH1, PCSK5, GOLGB1, KRT7, HNRNPU, AHNAK, RPL13A, NPM1, LAMA4, ITGA2, RPS3, MACROD2, GULP1, DSPP, RPS2, INTS6, MYO1D, DLC1, LPP, RACK1, TPT1,
PMEPA1, SPATA13, CHST15, N4BP2L2, EHBP1, RPL5, RPS8, TJP1, NT5E, PPP1R15A, EIF1, FLNA, RPL37A, THSD7A, MYH9, VCL, SMYD3, EIF3A, DSG2, RPL31, TBC1D22A, CCDC138, SUMF1, SGMS2, DOCK1,
SSH2, SEPTIN9, FNIP1, ALCAM, PLEKHB2, RPS12, ANKRD11, PTPRK, MYOF, ENO1, KRT86, FHIT, EIF4H, ERC1, EEF1A1, ANXA1, KRT18, HERC4, MPRIP, SET, TTC3, DOCK3, LAMC1, WWTR1, ZRANB3

Decreased expression (100):
NDRG1 ERO1A FTL IGFBP3 ZNF292 P4HA1 TOP2A RNF145 NUCKS1 GOLGA4 PDIA3 UGCG HELZ MAP3K2 SETD5 WDR45B HSPA5 KMT2E POTEF PGK1 SMC4 HSP90B1 GAPDH PTMA RBPJ
ZFP36L1 HSP90AA1 TRA2A NUP58 RTN4 VEZT MIS18BP1 INSIG2 PTBP3 RLF MT2A TUBA1B UBA6 MATR3 FOSL1 NKTR FHIP1A HMGA1 WAC MT1X ANLN GAS2L3 SEPTIN7 SMARCC1 FAM162A
RNMT PLS3 SLC25A36 FTH1 TFG SREBF2 ERRFI1 GBE1 TMSB10 BRWD1 TPD52 NPEPPS OGA SFXN1 DDIT4 ADAM9 CBX3 RHEX HSPD1 BCLAF1 KDM3A TM9SF3 RBM39 PHIP TRA2B
UBE2K ADAM10 PCBP2 YBX1 TBL1XR1 DDX17 LIMCH1 MIER1 PERP GPRC5A S100A6 PPP2R2A PTBP2 FLNB HILPDA PFN1 UBE2E1 AZIN1 ARHGAP29 GNAS LMAN1 SCD MTF2 SNX9 XPO1
